# CPC007 HT29 24H-jas07 003-10.0

Organism: Homo sapiens
Source: Enrichr library LINCS L1000 Chem Pert
Set type: genes differentially expressed after treatment with a drug or compound
Resource: https://clue.io/

Up-regulated or higher (56):
- COPS8 (COP9 signalosome subunit 8)
- DKK3 (dickkopf Wnt signaling pathway inhibitor 3)
- TBC1D1 (TBC1 domain family member 1)
- GNAI2 (G protein subunit alpha i2)
- FOXG1 (forkhead box G1)
- ATP2B1 (ATPase plasma membrane Ca2+ transporting 1)
- SLC26A1 (solute carrier family 26 member 1)
- NOX1 (NADPH oxidase 1)
- OSGIN1 (oxidative stress induced growth inhibitor 1)
- FAM149B1 (family with sequence similarity 149 member B1)
- APOF (apolipoprotein F)
- RETREG2 (reticulophagy regulator family member 2)
- BEST2 (bestrophin 2)
- KAZN (kazrin, periplakin interacting protein)
- ATXN7L1 (ataxin 7 like 1)
- VIPAS39 (VPS33B interacting protein, apical-basolateral polarity regulator, spe-39 homolog)
- HDGFL3 (HDGF like 3)
- PMPCA (peptidase, mitochondrial processing subunit alpha)
- TMT1A (thiol methyltransferase 1A)
- AZU1 (azurocidin 1)
- KCNQ1DN (KCNQ1 downstream neighbor)
- ST3GAL6 (ST3 beta-galactoside alpha-2,3-sialyltransferase 6)
- CRIM1 (cysteine rich transmembrane BMP regulator 1)
- DKFZP434A062 (uncharacterized LOC26102)
- LCN2 (lipocalin 2)
- CYSLTR2 (cysteinyl leukotriene receptor 2)
- GJD2 (gap junction protein delta 2)
- GRM5 (glutamate metabotropic receptor 5)
- LAMB4 (laminin subunit beta 4)
- PPP2R5D (protein phosphatase 2 regulatory subunit B'delta)
- CD33 (CD33 molecule)
- CRB1 (crumbs cell polarity complex component 1)
- PIGH (phosphatidylinositol glycan anchor biosynthesis class H)
- APMAP (adipocyte plasma membrane associated protein)
- TMEM97 (transmembrane protein 97)
- BAHCC1 (BAH domain and coiled-coil containing 1)
- IL16 (interleukin 16)
- HNRNPUL2 (heterogeneous nuclear ribonucleoprotein U like 2)
- TBC1D13 (TBC1 domain family member 13)
- OPRM1 (opioid receptor mu 1)
- HLA-DRA (major histocompatibility complex, class II, DR alpha)
- ASAP3 (ArfGAP with SH3 domain, ankyrin repeat and PH domain 3)
- SOX11 (SRY-box transcription factor 11)
- ZNF821 (zinc finger protein 821)
- ARL2BP (ARF like GTPase 2 binding protein)
- TCF12 (transcription factor 12)
- MVB12B (multivesicular body subunit 12B)
- ABCD1 (ATP binding cassette subfamily D member 1)
- CDKN1B (cyclin dependent kinase inhibitor 1B)
- ADCY2 (adenylate cyclase 2)
- EHD1 (EH domain containing 1)
- IL12A (interleukin 12A)
- CDKN2A (cyclin dependent kinase inhibitor 2A)
- CDC14B (cell division cycle 14B)
- FZD1 (frizzled class receptor 1)
- IPO9 (importin 9)

Down-regulated or lower (25):
- APBB2 (amyloid beta precursor protein binding family B member 2)
- ASAH1 (N-acylsphingosine amidohydrolase 1)
- BSPRY (B-box and SPRY domain containing)
- CCNC (cyclin C)
- CDK16 (cyclin dependent kinase 16)
- CENPC (centromere protein C)
- CHML (CHM like Rab escort protein)
- DBH (dopamine beta-hydroxylase)
- DBI (diazepam binding inhibitor, acyl-CoA binding protein)
- DCPH1 (damage control phosphatase 1)
- DMAC2 (distal membrane arm assembly component 2)
- DPT (dermatopontin)
- EID1 (EP300 interacting inhibitor of differentiation 1)
- EML3 (EMAP like 3)
- GRWD1 (glutamate rich WD repeat containing 1)
- HFE (homeostatic iron regulator)
- INF2 (inverted formin 2)
- ING1 (inhibitor of growth family member 1)
- KCNMA1 (potassium calcium-activated channel subfamily M alpha 1)
- KNG1 (kininogen 1)
- MIIP (migration and invasion inhibitory protein)
- PPP1R10 (protein phosphatase 1 regulatory subunit 10)
- PURA (purine rich element binding protein A)
- SEC23A (SEC23 homolog A, COPII component)
- SNHG20 (small nucleolar RNA host gene 20)
